Organism: Homo sapiens
Source: Harmonizome dataset CM4AI KOLF21J CRISPRi Gene Perturbation Atlas
Set type: gene perturbation
Association: gene-gene perturbation associations by differential expression of gene A following perturbation of gene B
Measurement: gene expression by RNA-seq

Increased expression (234):
ISM2, NANOS2, SLC35G6, RAB1B, PKP1, HORMAD1, AZGP1, UMOD, TMEM191B, GJB4, CSTL1, CELF3, ENTHD1, P2RY8, TSSK4, CFHR4, COL20A1, SELPLG, USP26, SCGN, GPR55, SERPINA11, SERPINA10, SYCP3, OLFM4,
TAS2R13, GRIN2C, MYO1G, CPLX4, AIPL1, SPAG6, KIAA1755, EPHB3, FGF9, PRSS21, NAA11, NPIPA8, RSPO1, DIRAS3, MYOM2, ANKRD34A, UBE2U, CACNG1, OCM2, KCNE1, F2, OC90, SMCO3, SPMAP1, SOHLH1,
CAPN9, RD3, STX11, PKD2L1, C1QTNF9B, ADRB3, MYEOV, SPATA25, MAGIX, OTOA, NSG2, EXOC1L, STRIT1, WASL-DT, LOC124902436, CIBAR2, CCDC190, RTL5, CRACDL, G6PC1, LORICRIN, HTR3E, F5, SLC9A3, SIM2,
ANXA13, AKR1D1, PYDC1, IRF5, MAGEB1, MAP1LC3C, IFIT2, RHOXF2, PIWIL3, SPDYC, SLC22A8, CNTN6, LRRN4CL, LTB, IL16, C6, C7orf57, PLB1, UTS2, GJD4, IL12RB1, HRG, CDH10, MATN3, A3GALT2,
APOD, TTBK1, PTPN20, FGR, AGAP2, B4GALNT1, BCL2A1, CTSW, KRT17, ZMYND10, PRSS50, SH2D1B, ALOX5AP, HMGB4, TMEM132D, AKR1B10, RSAD2, TREH, CGB1, DRD3, EVPLL, IL1A, KAZALD1, ADAMDEC1, TEKT2,
SYNE3, P2RX2, GP2, ZNF596, CFAP47, CHRNA1, CT55, HLA-DQA2, SLITRK6, PPEF2, PADI4, NLRP7, LMX1B, EFCAB3, PPP1R27, SRD5A2, LANCL3, SSTR1, OR52N4, GALNT5, ART4, ASCL1, BOD1L2, RDH16, AMIGO3,
ADAM18, MOBP, ORM1, SLC25A34, IGIP, POTEJ, SERPINB2, HHIPL2, DMRTC2, AZU1, DNAJB7, OPALIN, HTR4, TMPRSS12, SUMF2, GP1BA, PTX3, FAM240C, PCDHB4, XKR6, ACTR3, FTL, TXNDC5, ADPRHL1, NQO1,
KCNK17, CAVIN1, NRCAM, VPS8, C2orf42, TIMELESS, KPNB1, SP3, APP-DT, JARID2, SLC35B3, TBP, PNMA2, BMP6, KCTD12, ZBTB44, SKI, NOL4L, BRDT, GBX2, DMTF1, ZNHIT3, LUC7L, PHLPP1, GPRIN3,
CHMP4A, ATP5MC3, SERINC1, ATP23, ARHGEF26, NCR3LG1, KCTD6, SNTG2, MYO1B, ZNF398, GTSE1, ODAD4, TNIP1, PLD2, MICA, SH3BP4, LRRN2, ZIC5, TMPO, MAML3, DNAJC7, TSPAN16, TMPRSS4, ZFP3, EFHB,
FCRL5, SYNRG, LRRC3B, TRABD2A, YWHAZ, TULP2, IPCEF1, RAP1GDS1, UBXN2A

Decreased expression (104):
KIF12, TPRN, DNAJC28, NDOR1, KPNA7, KBTBD12, SLA2, CAPN11, RSPH10B2, ACTR3C, MST1, CHTF8, WAS, CRYGN, ZNF878, TDRD6, CACNA1F, IGFL4, PI15, TMIE, AQP8, APOBEC3G, PTPN22, DNAAF8, GDPD4,
LYPD5, RNF227, LOC124906010, BCL6, ACE, CCDC121, P2RY2, ESR1, ZNF575, DOT1L, ZNF823, SMPD2, ZSWIM8, ZNF79, PSMD4, VASP, PPP1R3D, CCNDBP1, METTL5, TLL1, UBR3, INPP5F, MAD2L1BP, MMP14, TMEFF2,
MAP4K4, PADI3, B3GALT2, H2BC12, CA14, HECTD2, ZRANB3, ARFGAP1, S100A13, SNCAIP, TUSC3, MTRF1L, KREMEN2, TUBA1B, EIF2B1, KCNH1, IER3IP1, PRMT9, TMEM196, INO80, XG, NSA2, GGPS1, SSB, FAAP100,
HFE, YJU2, AGER, PLK5, GGH, FBRSL1, NAV2, KIFBP, ADD1, SYNM, TIPIN, REEP2, INPP5K, HPSE2, ZNF446, CDKL2, FAM107A, ANGPT4, PON3, ASPG, INHBA, ENHO, POLR1D, DRC9, DNAJC16,
CELSR3, CHRM5, CEP76, MYT1L

Gene set: KEAP1
kelch-like ECH-associated protein 1. This gene encodes a protein containing KELCH-1 like domains, as well as a BTB/POZ domain. Kelch-like ECH-associated protein 1 interacts with NF-E2-related factor 2 in a redox-sensitive manner and the dissociation of the proteins in the cytoplasm is followed by transportation of NF-E2-related factor 2 to the nucleus. This interaction results in the expression of the catalytic subunit of gamma-glutamylcysteine synthetase. Two alternatively spliced transcript variants encoding the same isoform have been found for this gene. [provided by RefSeq, Jul 2008] (NCBI Entrez Gene Database, 9817)
